Set: decitabine DB01262 human GSE29077 sample 2539
Species: Homo sapiens
Database: Enrichr library Drug Perturbations from GEO
Study: GSE29077
Set type: genes differentially expressed after treatment with a drug or compound
Resource: http://www.ncbi.nlm.nih.gov/geo/

Up-regulated or higher (279):
ACTA2, ACTG1, ACTN4, AKAP12, ALDH3A1, AMZ2, ANXA4, ANXA8, AP3S1, APOC1, AQP3, AREG, ARF4, ARL6IP1, ARPC2, ATP1B3, ATP5MF, ATP5MG, ATP5PD, B2M, BBIP1, BCAP31, BLVRB, BOLA2, BZW2,
CALM2, CCDC90B, CCND3, CCNG1, CCT4, CD63, CDIPT, CDK2AP1, CDK7, CDKN1A, CEP55, CHCHD2, CHP1, CIAO2B, CIB1, CLU, COX17, COX5A, COX5B, COX6A1, COX6B1, COX7A2, COXFA4, CSTB, CTNNAL1,
CYB5B, DAP, DAZL, DCPH1, DDB2, DDX47, DENND5A, DKK1, DNAJA1, DSP, DUSP14, DYNLL1, ECT2, EEF1D, EIF3D, EIF3F, EIF3H, EIF4A3, ENO3, EPAS1, EPCAM, F2RL1, FAS, FAU, FDXR,
FHL1, FHL2, FKBP1B, GABARAP, GABARAPL2, GADD45A, GBE1, GHITM, GLDC, GNAS, GNG5, GPRC5A, GPX1, GPX2, GTF2A2, HACD1, HLA-A, HMGN3, HMMR, HSP90AA1, HSPH1, ID2, IER3, IER5, IGFBP6,
ISCU, JPT1, JUP, KCMF1, KRT18, KRT19, KRT8, KRT81, LDHA, LGALS3, LRIF1, LXN, LYRM1, MAGEA12, MAGEA3, MAGEA4, MAGEA6, MAGEA9B, MAGEB2, MDH1, MEA1, MICU2, MKNK2, MLH1, MMADHC,
MRPL18, MRPL33, MXRA7, MYL12A, MYL12B, MZT2A, NCOA4, NDUFA8, NDUFAB1, NDUFB1, NELFE, NMB, NME1, NPTN, NXT2, ODC1, ORMDL2, P4HA2, PABPC1, PAPSS2, PARK7, PCNA, PCNP, PFDN5, PFKP,
PLAC8, PLIN3, PLOD2, POMP, POP4, POP5, PPIB, PPM1D, PPP2CB, PRKAR1A, PRR13, PSMA4, PSMA6, PSMB1, PSMB3, PSMB4, PSMB7, PSMD7, PTENP1, PTPRO, RAB1A, RAB5C, RAB5IF, RAB6C, RAP1B,
RARS1, RCN1, RCOR1, RHOF, RLIM, RPL23A, RPL24, RPL27, RPL30, RPL34, RPL35, RPL36A, RPL41, RPL6, RPL7A, RPL8, RPL9, RPLP0, RPLP0P6, RPLP2, RPS13, RPS15, RPS15A, RPS17, RPS18,
RPS19, RPS2, RPS20, RPS23, RPS27A, RPS27L, RPS3A, RPS5, RPS7, RRAGA, RTRAF, S100A10, S100A2, S100A3, S100P, SAT1, SEC31A, SEC61B, SEM1, SFN, SLC30A1, SLC39A14, SNF8, SNRPD2, SPANXB1,
SPANXC, SPARC, SPINT2, SRGN, SRP54, STAT3, STOM, SUB1, SUMO3, TAF10, TAGLN2, TAX1BP3, TBCB, TES, TFPI2, TIGAR, TIMP1, TM7SF3, TM9SF2, TMA7, TMBIM6, TMEM41B, TOB1, TOMM7, TP53I3,
TPT1, TRIAP1, TRIP12, TSC22D1, TSG101, TSPAN13, TSPYL1, TUBA1B, TUBB6, UBA52, UBB, UBC, UCHL3, UCP2, UFC1, UFD1, UGP2, UQCRFS1, UQCRQ, VAMP7, VAPA, VDAC2, VPS35, XAGE1B, YBX3,
YPEL5, ZBTB5, ZMPSTE24, ZNF706

Down-regulated or lower (321):
B4GALT4, CHCHD3, LSM6, RPL26, TMEM106C, TMEM126B, ENO1, GLS, PPP1R14B, MCM2, EID1, ME1, AMOTL2, TRAM1, KCTD3, LOC100129361, NPM1, LUC7L3, MRPL3, EIF1AX, ANXA1, AARS1, COL5A2, TALDO1, RPL10A,
RSL24D1, EREG, BCLAF1, IGFBP7, LBH, MCM6, SETP4, FLNA, ATP5F1E, NUCKS1, KPNA2, ASPH, DNAJC9, RPAP3, CTSL, PLS3, GMNN, CTNNB1, SLC7A11, PIR, RPS14P3, HSPA2, NACA4P, SEC11A, PFAS,
PSMC6, EEF1G, LDHB, AKR1B10, HMGB2, TMEM14B, ACLY, YWHAZ, EIF5A, NAA50, PFKFB3, ANXA2P2, ID1, S100A4, CAV2, CYP24A1, SNHG17, TUBB, PRMT1, PGD, MCTS1, SLC3A2, XPOT, AMIGO2, SYPL1,
ID3, DUT, IDH1, MELK, GLO1, MRPL19, METTL5, LIMCH1, CKS1B, ATOX1, DPY30, METAP1, U2AF1, NT5C2, RND3, SPDL1, PALLD, HNRNPC, SSB, GCSHP5, OAZ1, CD24, SSRP1, CNBP, EEF1B2,
POLR2L, ANP32E, RAN, TPM2, POLD2, DTL, RRM1, WDR11, DHFR, COTL1, AKR1C2, NFE2L2, GNG10, ATP5ME, IRAK1, HSPA5, PTGES3, NAP1L1, TBCA, FAM216A, RBM39, KIF18B, POLR2I, NDUFB3, TPM4,
NUP153, KIF11, SLBP, MCM3, PSMC1, LACTB2, HSPA1B, HNRNPA2B1, OLA1, GINS2, SNRPF, RPS8, TIMM8B, GGCT, DCTPP1, MAD2L1, MATR3, HSPD1, SPP1, ORC6, MAGOHB, HNRNPA1L2, RPL36, IRS2, RPL11,
PGAM1, ACTB, SET, MORF4, SLC7A5, HACD2, TRIM16, ANP32B, HDGF, TGFB1I1, DEK, TDP2, PCBP1, H1-0, SYNCRIP, NUCLEOLIN, RRM2, FKBP3, HACD3, DDX1, FABP5, UBE2E1, DKC1, ICE2, PPA1,
UGDH, RIN2, TIMM13, TNS3, H3P6, TMSB4X, FBL, PHB2, DDIT4, RPL28, RACGAP1, LGR4, VDAC1, UBE2V2, ASNS, MARS1, HNRNPA1P10, TRA2B, CA12, RPL5, CRYZ, NOL11, BEX3, MTERF3, IPO7,
ZMIZ1, MAP1B, UNG, CCT6A, RPL3, SRSF3, RPL13AP6, JAK1, DHX15, PMEPA1, ERLIN1, MRPL58, GALNT10, DAZAP1, CTCFL, GJA1, EIF3L, KLF10, CBX1, CTPS1, SCD, RAD21, PON2, ALDH1A1, PRIM1,
RNF167, HSP90AB1, AKR1C3, NNMT, UBA2, CS, CD151, LSM7, TIPIN, NCKAP1, DOCK4, HNRNPDL, NHP2, TCEAL4, SERBP1, GCLC, ACKR3, NAMPT, RFC4, HPRT1, STRA13, BLOC1S5, TNPO1, MT1HL1, SH3BGRL,
HMOX1, ATRAID, MTHFD2, AXL, APEX1, AGPAT5, MPHOSPH10, PFN1, SMC3, GTPBP8, ERBIN, SLC26A2, TGFBI, NOP53, SRSF2, TOMM20, LOC728825, SHLD2, RPS26, HNRNPA3, CDCA4, POLR1D, TUBA1A, SARAF, G6PD,
BUB1B, EIF5, ATF4, NARS1, SIK1, MCM7, HNRNPA1, ZNF146, AKR1B1, CSRP1, HSD17B11, KTN1, SERPINE1, TCEAL9, SAE1, DBF4, NME4, RPL22, SORD, HSPA1A, GCLM, MYC, WDR82, MFF, RPL14,
NAE1, ATP5F1B, MRPL15, STX8, GINS1, PLCXD1, FZD2, EIF4A2, EIF4G2, IGFBP4, REPIN1, PCLAF, EIF1, MLLT11, TKT, DSTN, PBK, HIF1A, CAMK2N1, H4C3, HMGB1
